# MECOM OE MOUSE GSE34729 CREEDSID GENE 1428 DOWN

Organism: Mus musculus (genes given as human orthologs)
Source: ChEA3 benchmark signatures
Content: genes that go down after a single transcription factor is knocked out, knocked down or overexpressed (GEO study)

Genes (224):
ABTB2, ADAM19, ADAMTS20, ADGRE1, ADGRG3, ADORA2B, ADORA3, ADTRP, AFG2B, ALDH1L2, ALOX5AP, ANGPTL6, ANXA3, AQP8, ARG1, ASF1B, ATP8B4, AURKB, BCAT1, BCL2, BUB1, C5AR1, CAMP, CCL17, CCL2,
CCL3, CCL4, CCN3, CCN6, CCR1, CCR2, CD244, CD300LB, CD300LD, CD33, CD34, CD3E, CD86, CDC42EP2, CDCA7, CDH17, CDK6, CENPI, CLDN11, CLNK, CLSPN, CMA1, CMTM3, COTL1, CPA3,
CRISP1, CRISPLD2, CRTAC1, CSF2RBP1, CSRP3, CST7, CTH, CTSG, DDAH1, DEPDC1B, DNTT, DSCC1, DTX4, DUSP6, EGR2, ELANE, EMILIN2, EPX, ESCO2, ESM1, ESPL1, ETV5, F13A1, F2RL2, F7,
FANCB, FCGR2B, FCGR3A, FIGNL1, FPR1, GAB3, GAL, GAS7, GEMIN4, GINS2, GPR34, GPR35, GPR65, GZMA, GZMB, HAVCR2, HDC, HGF, HOPX, HSD11B1, ICOS, ID2, IGFBP5, IGLC2, IL10,
IL12A, IL1A, IL1R2, IL1RN, IL22, IL2RA, IL31RA, IL33R, IL4, IL5, IL7R, ITGAL, ITGAX, ITGB2, ITK, JCHAIN, KIF4A, KLRD1, KMO, KNTC1, LIG1, LIN28A, LIPG, LOXL2, LPL,
LTF, LY86, LYAR, MAD2L1, MCEMP1, MCM2, MCM3, MCM7, MGAM, MIR17HG, MMP12, MMP13, MMP8, MPO, MS4A3, MUC13, MYC, MYLK3, MZB1, NCAPG2, NEIL3, NKG7, NLRP6, NOP56, NR2F6,
NUCB2, NUF2, NUP85, OCSTAMP, OIT3, OLR1, OOSP2, ORM1, P2RX3, P2RY14, P2RY6, PBK, PCDH7, PCSK9, PDCD1, PDPN, PILRA, PLA2G7, PLAUR, POLE, POU2AF1, PRAM1, PRG2, PRG3, PROM1,
PTGER2, PTGER3, PXDC1, RAB33A, RAB44, RAD51, RAD51AP1, RAMP3, REM2, RGS1, S1PR3, SCIN, SEC16B, SELL, SERPINB2, SGO1, SHCBP1, SHISA2, SIGLEC5, SLA, SLC22A3, SLC24A3, SLC41A2, SLC45A3, SLPI,
SMC2, SPC24, SRM, STIL, SUCNR1, SV2C, SYNE3, TDRD5, TESPA1, TFPI2, TGM2, TIFAB, TIPIN, TK1, TLR7, TNFRSF9, TNFSF14, TPH1, TREM1, TREML1, TXK, UBE2T, WDR89, XDH
